LJP008 HEPG2 24H-I-BET-10
Homo sapiens, Enrichr library LINCS L1000 Chem Pert

Set type: genes differentially expressed after treatment with a drug or compound
Resource: https://clue.io/

Up-regulated or higher (71):
- MGST3 (microsomal glutathione S-transferase 3)
- DNAJC6 (DnaJ heat shock protein family (Hsp40) member C6)
- CCN2 (cellular communication network factor 2)
- MED13L (mediator complex subunit 13L)
- CCDC92 (coiled-coil domain containing 92)
- NFIB (nuclear factor I B)
- EZR (ezrin)
- IFI27 (interferon alpha inducible protein 27)
- ENAH (ENAH actin regulator)
- ADI1 (acireductone dioxygenase 1)
- PLGRKT (plasminogen receptor with a C-terminal lysine)
- KIF2C (kinesin family member 2C)
- H1-2 (H1.2 linker histone, cluster member)
- GALC (galactosylceramidase)
- TUBA1A (tubulin alpha 1a)
- USP33 (ubiquitin specific peptidase 33)
- PXDN (peroxidasin)
- JUND (JunD proto-oncogene, AP-1 transcription factor subunit)
- FDFT1 (farnesyl-diphosphate farnesyltransferase 1)
- ID2 (inhibitor of DNA binding 2)
- H2AC6 (H2A clustered histone 6)
- ABCG1 (ATP binding cassette subfamily G member 1)
- CCNF (cyclin F)
- GAS1 (growth arrest specific 1)
- MCOLN1 (mucolipin TRP cation channel 1)
- MTSS1 (MTSS I-BAR domain containing 1)
- LAMP1 (lysosome associated membrane protein 1)
- PRPF4 (pre-mRNA splicing tri-snRNP complex factor PRPF4)
- PPIC (peptidylprolyl isomerase C)
- GADD45B (growth arrest and DNA damage inducible beta)
- AKR7A2 (aldo-keto reductase family 7 member A2)
- DUSP6 (dual specificity phosphatase 6)
- CEMIP2 (cell migration inducing hyaluronidase 2)
- SARAF (store-operated calcium entry associated regulatory factor)
- TOX3 (TOX high mobility group box family member 3)
- NEDD9 (neural precursor cell expressed, developmentally down-regulated 9)
- ATP1B1 (ATPase Na+/K+ transporting subunit beta 1)
- CELF2 (CUGBP Elav-like family member 2)
- CORO1C (coronin 1C)
- TACSTD2 (tumor associated calcium signal transducer 2)
- SRSF11 (serine and arginine rich splicing factor 11)
- TCTA (T cell leukemia translocation altered)
- SCGB2A2 (secretoglobin family 2A member 2)
- PHF20 (PHD finger protein 20)
- PRKACB (protein kinase cAMP-activated catalytic subunit beta)
- KRT7 (keratin 7)
- TSPAN3 (tetraspanin 3)
- CDC42 (cell division cycle 42)
- BNIP3L (BCL2 interacting protein 3 like)
- CCN1 (cellular communication network factor 1)
- DNAJC12 (DnaJ heat shock protein family (Hsp40) member C12)
- MELK (maternal embryonic leucine zipper kinase)
- ADGRG6 (adhesion G protein-coupled receptor G6)
- SQSTM1 (sequestosome 1)
- PALLD (palladin, cytoskeletal associated protein)
- EGR1 (early growth response 1)
- HECA (HECA ribonucleoprotein granule regulator)
- FABP4 (fatty acid binding protein 4)
- SS18 (SS18 subunit of BAF chromatin remodeling complex)
- CLDN3 (claudin 3)
- MAPRE2 (microtubule associated protein RP/EB family member 2)
- IFI6 (interferon alpha inducible protein 6)
- PECR (peroxisomal trans-2-enoyl-CoA reductase)
- PLA2G15 (phospholipase A2 group XV)
- RPS6KA1 (ribosomal protein S6 kinase A1)
- MYO6 (myosin VI)
- NEU1 (neuraminidase 1)
- PSIP1 (PC4 and SRSF1 interacting protein 1)
- SPINK2 (serine peptidase inhibitor Kazal type 2)
- HDGFL3 (HDGF like 3)
- NRG1 (neuregulin 1)

Down-regulated or lower (124):
APOL3 ARG1 BDH1 BZW2 C1R C5 CA12 CALB1 CCDC86 CCL20 CCR2 CD1E CD27 CD48 CEACAM1 CEBPB CEMIP CFB CHI3L1 CHST2 CLC CLEC5A CLIC2 COL15A1 COL16A1
COL1A1 COL6A1 COL6A2 CRYZ CSTA DMD EMP3 EVI2A EVI2B FABP5 FCER1A FGFR3 FKSG49 FOSL1 FXYD5 GBP2 GOLT1B GPR171 HAPLN1 HBB HCAR3 HMGCS2 HMOX1 HPGD HSPA8
HSPB1 HTR2B ICAM3 IFRD2 IGF1 IGFBP2 IGFBP4 IGFBP5 IGHM IGLJ3 IL1R2 IPO13 JAG1 JCHAIN LEF1 LOC100286895 LPAR6 MAGEA3 MAGEA6 MMP9 MPC2 MPO MSLN MSMB MTA1
NIBAN1 NPTX2 NR1H2 NUP62 OPHN1 PCOLCE PI3 PKP1 PKP4 PLAUR PLVAP POLE2 PRG2 PRKCH PSMB8 RAP1GAP RGS5 RPIA RPS11 RRS1 S100P SELENBP1 SERPINA1 SFRP1 SIAH2
SLC1A5 SLC26A2 SLC30A1 SLC39A14 SLC43A3 SORBS3 SORD SOX4 SPINK1 SPP1 STC1 STEAP3 TF TGFBI TM4SF1 TM9SF3 TNFAIP2 TNFAIP6 TNS1 TPM1 TPSAB1 TPSB2 VCAN WNT5A
